Set: Type 1 diabetes mellitus C0011854 mouse GSE1659 sample 346
Species: Mus musculus
Database: Enrichr library Disease Perturbations from GEO
Study: GSE1659
Set type: genes differentially expressed in disease samples or models against controls
Resource: http://www.ncbi.nlm.nih.gov/geo/

Up-regulated or higher (352):
Eif4ebp2, Rps26, Plp2, Lamp1, Btf3, Rps4x, Sumo3, Abcf1, Slc12a2, Rpl21, App, Rpl6, Pcbp2, Glrx3, Slc35b1, Adipoq, Sar1b, Rplp1, Hba-a1, Myom1, Rps7, Ubb, Rabac1, Txnip, Rpl8,
Timm23, S100a6, Nrap, Srp68, Scx, Inca1, Ptp4a3, Gorasp2, Slc38a4, H6pd, Eif3c, Adrm1, Plin4, Rnasek, Kif1c, Smdt1, Errfi1, Gdpd3, Ctsl, GM19558, Tomm7, Supt5, Map1lc3b, H2-Q7, Nckap1,
Surf4, Aup1, Dbi, Actn3, Myf6, Cd24a, Padi2, 2310061I04Rik, Ppp1r3c, Gstm1, B2m, Rere, Morf4l2, Pde4dip, Tango2, Prkaca, Tmem38b, Dnttip2, Serping1, Ybx3, Rpl7a, Cltb, Morf4l1, Rpl27a, Dnaaf10,
Rpsa-ps10, Rps15a, Gsn, Cript, Psmd7, Eif3k, Fth1, Retreg1, Cul1, Tuba1a, Pum2, Cacng1, Arglu1, Rpl18, H19, Acss1, B4galt1, Fdft1, Etf1, Atf4, Nucleolin, Pnpla2, Kif5b, Myl2, Acadl,
Pim1, Clk1, Wbp1l, Rbm3, Hgs, Rpl10a, Gyg1, Lrba, Fhl1, Cdk2ap1, Ypel3, Basp1, Zfand5, Riok3, Map1lc3a, Npm1, Tpp1, Cdv3, Nop10, Pnrc2, Psme4, Gnas, Rtraf, Rpl34, Psmd4,
Septin7, Cnbp, Ndufb7, Ly6a, Inmt, Atp6v0c, Dusp1, Ly6c1, Ctdsp2, Rps3, Ppia, Eid1, Nomo1, Psmd6, Golga4, Ralbp1, Rps5, Rpl13, Mknk2, Sod1, Cab39, Odc1, Rpl10, Mt1, Psmc6,
Ddit4, Pold2, Pcid2, Rab2a, Nedd4, Rpl23a, Ftl1-ps2, Vps4a, Gm11353, Svil, Fabp3, Lamp2, Ca14, Ech1, Ldb3, Psmd8, Mfge8, Ctsd, Gm6570, Psma4, Lrrc59, Rab7, Selenbp2, Aimp1, Ssr3,
Rps27rt, Ube2l3, Pdcd5, Rps6, Ppm1a, Stk40, Zbtb16, Anapc5, Rps28, Cfd, Serpina3n, Rpl41, Myl12b, Sgta, Jund, Slc66a2, Nudt4, Sprr1b, Ptp4a1, Npepl1, Rack1, Rap1gds1, Rab12, Gnai3, Atp2a2,
Grcc10, Anxa6, Psmc2, Rps11, Tnni1, Eif4b, Rac1, Art3, Gpx3, Stmp1, Ubl3, Stom, Hint1, Myoz1, Gabarap, Mbnl1, Cog6, Rpl3, Cox6a2, Rhob, Rab5if, Rmnd5a, Plk3, Limk1, Gm11847,
Hk1, Fto, Slmap, Klf9, Tnnc1, Dscaml1, Saraf, Tab2, H2-D1, Rnf10, Zwint, Rnf167, Eif4ebp1, Smyd2, Mapk14, Clptm1, Sar1a, Bckdhb, Psma3, Eef1a1, Ca3, Rpl19, H2-K1, Snx3, Paip2b,
9530068E07Rik, Hcfc1r1, Lpin1, Arf1, Rps23, Cct4, Psmb3, Eif1, Nnt, Rpl5, Gm15772, Psmd11, Twf2, Lrrc58, Mgst3, Akirin2, Copb2, Galnt2, Smad4, Rps2, C78339, Hsp90b1, Rgcc, Tprg1l, Gsk3a,
Aldh1a1, Sgca, Mtss2, Eif3j1, Rplp0, Eef2, Capns1, Dym, Gfer, Tpm3, Ankrd2, Rps17, Hbb-b2, Ginm1, Pdlim3, Rps27a, Gcdh, Sesn1, Cystm1, Jpt1, Psma7, Bnip3, Hsp90ab1, Fkbp5, Rpl37,
Napa, Rpl27a-ps4, Rps16-ps2, Rps10, Serinc3, Xirp1, Sgk1, Map2k3, Rps18-ps6, Anapc16, Idh2, GM20341, Mt2, Eif3m, Dynll1, Pabpc4, Anxa11, Psmb2, Pabpc1, Gas5, Gm12693, Itgb1, Rpl28, Ccdc6, Psmc3,
Slc25a28, Ahnak, Sun2, Lpl, Dnajc8, Nek7, Rpl36, Pdk4, Rad23b, Egln2, Clip1, Cebpd, Csde1, Btg2, Tbc1d10a, Gabarapl1, Cd63, Rpl7, Dcn, Hbb-b1, Gaa, Anp32b, Rps19, Rps3a1, Zfp706,
H3f3b, Elob

Down-regulated or lower (248):
Aamdc, Aco2, Acot13, Acta1, Actb, Actc1, Actg1, Acyp2, Adss1, Aifm1, Aimp2, Ak1, Alad, Alas1, Aldoa, Amd2, Amot, Ank, Ank1, Ankrd28, Apobec2, Arfgap2, Arl6ip5, Art1, Atl2,
Atp2a1, Atp5f1a, Atp5f1c, Atp5f1e, Atp5mj, Atp5mk, Atp5pf, Atp5po, Atp6v1g1, Bckdk, Bin1, Bzw2, C2cd2, Cacna1s, Casq1, Cavin2, Ccng1, Cd59a, Chchd10, Chchd3, Cib2, Cisd1, Ckm, Ckmt2, Cltc,
Cmbl, Col1a1, Col4a1, Coq10a, Coq7, Coq9, Cox5b, Cox6c, Cox7a1, Cox7a2, Cox7b, Cox7c, Cox8b, Cpe, Csnk1g2, Cyc1, Dlst, Dmpk, Drap1, Dvl1, Dynll2, Eci1, Eef1a2, Eno3, Entpd4,
Fastk, Fdx1, Fh1, G0s2, Gapdh, Gdap1, Cycs, Gm10221, GM19286, Gm4354, Gng5, Gpd1, Gys1, H1f0, H2af-ps2, H2bc4, H3c14, Hadh, Hdac2, Higd2a, Hk2, Hnrnpa2b1, Hspa9, Hspd1, Hypk,
Ighm, Isca1, Itm2a, Kdg4, Laptm4a, Larp4b, Ldha, Dld, Lgals1, Lrpprc, Map7d1, Mat2a, Mb, Mdh2, Mgst1, Mlf1, Mpc2, Mrpl12, Mrpl18, Mrpl51, Msrb1, Myadm, Mybph, Myh1, Myh4,
Myh6, Myh7, Myl1, Myl3, Myom2, Ndfip1, Ndufa11, Ndufa13, Ndufa2, Ndufa5, Ndufa8, Ndufa9, Ndufab1, Ndufb10, Ndufb11, Ndufb2, Ndufb3, Ndufb5, Ndufb6, Ndufb8, Ndufb9, Ndufc1, Ndufs1, Ndufs2, Ndufs3,
Ndufs5, Ndufs6, Ndufv1, Ndufv2, Nfix, Nipsnap2, Nkiras1, Nrep, Nudt3, Oaz2, Ogdh, Oxct1, Park7, Pcp4l1, Pdha1, Pdhb, Pfkfb1, Pfkm, Pgam2, Pgk1, Pgm2, Phkg1, Phyh, Pigr, Pkdcc,
Pkia, Pkm, Polr2m, Ppid, Ppp2r5a, Pptc7, Prdx1, Prnp, Ptp4a2, Pvalb, Rab10, Ramp1, Reep1, Rhoq, Rnf11, Rps24, Rsrp1, Rtn2, Rtn4, Ryr1, Scd2, Schip1, Scn1b, Sdha, Sdhaf1,
Sdhb, Sdhc, Sdhd, Selenot, Sem1, Sh3bgr, Slc25a11, Slc25a4, Slc2a4, Slc37a4, Slirp, Smyd1, Snrpd2, Sparc, Ss18l2, Sspn, Stim1, Styx, Sucla2, Suclg1, Tcea3, Timm13, Tmem119, Tmem126a, Tnnc2,
Tnni3, Tnnt1, Tnnt3, Tob1, Tpi1, Tpm2, Tpt1, Tradd, Trp53inp2, Tuba1b, Ubac1, Ubc, Ube2r2, Uqcr10, Uqcr11, Uqcrb, Uqcrc1, Uqcrc2, Uqcrh, Uqcrq, Vcp, Zbtb20, Zfand6
